Gene set: LJP005 SKBR3 3H-PF-477736-0.12
Species: Homo sapiens
Database: Enrichr library LINCS L1000 Chem Pert
Set type: genes differentially expressed after treatment with a drug or compound
Resource: https://clue.io/

Up-regulated or higher (47):
ALDH2 ANK2 ATF3 AURKA CA12 CCL20 CENPA CENPE CPB1 CYP1B1 DDIT4 FLRT3 GNG11 GPM6B GREB1 H2AC6 H2BC5 H2BC8 HBB HERPUD1 HMGB2 IFIT1 IGFBP5 KCNJ16 KIF20A
KLK11 LAMP5 LGALS1 LMO4 MT1F MT1G MYBL1 MYC NEFL NFKBIA PCSK1 QDPR RELB SCGB1D2 SCGB2A2 SERPINA3 STAT1 TNFSF10 TPSAB1 TPSB2 TSPAN8 ZFP36

Down-regulated or lower (36):
- VDAC1 (voltage dependent anion channel 1)
- YWHAE (tyrosine 3-monooxygenase/tryptophan 5-monooxygenase activation protein epsilon)
- CD9 (CD9 molecule)
- IGKC (immunoglobulin kappa constant)
- TMEM47 (transmembrane protein 47)
- MXRA7 (matrix remodeling associated 7)
- MPO (myeloperoxidase)
- HSPA8 (heat shock protein family A (Hsp70) member 8)
- S100A7 (S100 calcium binding protein A7)
- AMIGO2 (adhesion molecule with Ig like domain 2)
- UPK1B (uroplakin 1B)
- THBS2 (thrombospondin 2)
- CCT2 (chaperonin containing TCP1 subunit 2)
- KRT23 (keratin 23)
- S100A9 (S100 calcium binding protein A9)
- CBR3 (carbonyl reductase 3)
- CD52 (CD52 molecule)
- THBS1 (thrombospondin 1)
- KRT18 (keratin 18)
- CDH1 (cadherin 1)
- TIMP3 (TIMP metallopeptidase inhibitor 3)
- FAS (Fas cell surface death receptor)
- PIGP (phosphatidylinositol glycan anchor biosynthesis class P)
- SFN (stratifin)
- AKR1C2 (aldo-keto reductase family 1 member C2)
- JMJD6 (jumonji domain containing 6, arginine demethylase and lysine hydroxylase)
- FILIP1L (filamin A interacting protein 1 like)
- CP (ceruloplasmin)
- RGS1 (regulator of G protein signaling 1)
- KRT8 (keratin 8)
- A2M (alpha-2-macroglobulin)
- CD69 (CD69 molecule)
- FCER1A (Fc epsilon receptor Ia)
- EPCAM (epithelial cell adhesion molecule)
- MMP10 (matrix metallopeptidase 10)
- ACTA2 (actin alpha 2, smooth muscle)
